Prochlorperazine-85 mg/kg in CMC-Rat-Heart-5d
Rattus norvegicus, Enrichr library DrugMatrix

Set type: genes differentially expressed in rat or human cells and tissues after a compound
Resource: https://ntp.niehs.nih.gov/drugmatrix/

Up-regulated or higher (283):
Tjp1 Hmgn3 Gda Scn7a Fyttd1 Idh3g Tspan3 Fbxw11 Ccdc47 Wbp2 Cebpd Herpud1 Rcan2 Adprhl1 Lamb2 Cd63 LOC100125365 Tuba1b Mtm1 Maf1 Gstp1 Tmem14c Pecr Retsat Hadhb
Golga7 Git1 Acox1 Klf9 Tpm1 Cdc42bpb Zfp36l2 Dennd5a Prps1 Casq2 Rpsa Sh2d3c Pole4 Abcc1 Vegfb Sln Cox15 Fam107a RGD1564906 Hp1bp3 Ndrg4 Bri3 Depp1 Mrps31 Plcg1
Ncoa1 Cyb5b Cidea Ccn3 Cops4 Hspa8 Anxa1 Usp5 Akt2 Gfpt2 Dot1l Arl5a Ehd2 Anpep Gbe1 Tnnt2 Rpl23 Bgn Hspb8 Bhlhe41 Selenop Sf3b2 Ifngr1 Map3k12 Exosc4
Myh9 Ifrd1 Cryab Eln Ppp2r1b Atp1b1 Eif5 Nedd4 Rab11a Ndel1 Ccng1 Mef2a Ccn2 Zfp36 Uso1 Arhgap21 P2rx5 Plrg1 Slc2a4 Chchd3 Tmem65 Per1 Dsp Kgd4 Furin
Gask1b Tnni3 Clk4 S100a4 Rraga Fh Dkk3 Pdk4 Slc38a2 Tgoln2 Egr1 Sgcb Mpst Hip1 Cul3 Ldb3 Selenow Dram2 Polr2f Pgam1 Lmod2 Tagln Npc2 Mrpl18 Vps25
Pdlim3 Tubb4b Dek Parl Man1c1 Gmpr Akap17a Cacna2d1 Enc1 Use1 Fhl1 Cnn1 Anxa5 Fgf9 Tpm2 Acaa2 Tmed2 Lmcd1 Prdx2 Pla2g5 Ppp1cb Anp32e Fos Fgl2 Acsl1
Hspb6 Tnni3k Cep164 Pfdn1 Fmc1 Rps19 Ppp1cc Pxylp1 Coa5 Uqcrh Btg2 Ankmy2 Tcp1 Canx Mybpc3 Thada Macrod1 Folr1 Atp5pb Rgs2 Slain2 Acta1 Plec Mtus1 Atp5f1d
Emc10 Pccb Fkbp1a Ctbp1 Csrp3 Nisch Acadm Ucp1 Nedd8 Tob2 Wdr13 Stradb Ubqln4 Copa Ndufs7 Myadm Ddx50 Lamp1 Cd36 Slc16a1 Hnrnpa1 Slc4a3 Scn1b Tmem256 Txnip
Hectd1 Pdk2 Tns1 Spop Rheb Mylk3 Tram1 Npepl1 Trib1 Kmt2b Pfkm Gnb1 Hacd2 LOC120101643 Gpx3 Atf3 Jtb Rangrf Sptbn1 Xirp1 Tmem212 Hipk1 Tmem82 Csrp1 Npm1
Jam2 Rpl39 Rpl10 Stt3b Rrad Ppif P4hb Rps6 Mmrn2 Msl2 Plaat3 Stk10 Clu Sec31a Etfb Clic5 Clic4 Abra Mrfap1 Rpl12 Rb1 Psma6 Tfrc Dcn Ddc
Rps17 Flna Jun Chkb RGD1561181 Ca3 Sparcl1 Srsf5 Pgm5 Pttg1ip C17h6orf62-ps1 Sesn1 Cisd3 Atp5mc2 Cox5a Resf1 Tle5 Tmed9 Anxa2 Etf1 Alas1 Copg1 Ttn Myh11 Ppp3ca
Slc25a3 Apoe Ints14 Tnfsf12 Ctsd Pmpca Atp5mf Plpp7

Down-regulated or lower (316):
Mpc1, Immt, Ibsp, Taldo1, Atp5mc1, Serf2, Fads3, Gspt1, Psmd13, Chmp6, Spink8, Mavs, Nptxr, Atp6v0b, Kcna2, Acot13, Psme1, Babam2, Lgals1, C1qbp, Cox6a2, Esd, Ip6k1, Wsb2, Ndufs2,
Pdp1, Kmt5a, Penk, Bckdhb, Hccs, Cops9, Tbca, Cipc, Inpp5a, Hadh, St3gal5, Mbd3, Nomo1, Trim72, Sorbs1, Neurl2, Dus1l, Mrps9, Ndufb5, Dusp2, Pgm2, Tpd52l1, Mrpl41, Echdc2, Psme3,
Ndufa10l1, Cib1, Hsbp1, Mgp, Sod2, Ppp1r14c, RGD1565157, Arl8b, Pgk1, Morc3, Lzts2, Ldhb, Bach1, Myl3, Arf4, Tmcc2, Glul, Atp2b1, Kansl3, Fastkd2, Aldh6a1, Faap24, Rps20, Pcbp1, Popdc2,
Ywhah, Napa, Cxcl12, Rexo2, Fth1, Rras2, Sdf4, Abcf2, Snw1, Hbs1l, Bmal1, Casq1, Csde1, Clpx, Lamtor3, Crat, Rps10, Mrps35, Bzw2, Mtarc2, Vdac3, Sdhb, Vegfa, Rab11b, Slc4a1ap,
Mdh2, Tsc22d4, Cfap20, Gfm1, Zfp36l1, Plk2, Cox8b, Ndufb11, LOC690109, Tacr1, Suclg1, Cpeb4, Dlat, Pabir1, Fitm2, Lage3, Park7, Cycs, Tgfb3, Ybx3, Vps51, Ddit4l, Zfand6, Mrpl21, Cavin1,
Sdhd, Akr1a1, Nme2, Sypl1, Sub1, Dhrs11, Ccl6, Ndufaf3, Slc25a4, Araf, Rab11fip5, Acads, Rad23b, Ap1s2, C1qa, Nexn, Mfn2, Ugp2, Mrpl42, Atp5f1a, Mrpl16, Tomm20, Psmb3, Mtch2, Ltv1,
Coq3, Churc1, Tcp11l2, Tln1, Lamtor2, Hprt1, Sorbs2, Ttc1, Mtx2, Sox18, Tagln2, Ppp2ca, Guk1, Dnaja2, Uqcc2, Ube2b, Hopx, Sar1b, Ccnd2, Dstn, C20h6orf136, Acadvl, Ttc19, Atp5mc3, Glod5,
Pgap6, Vim, Btf3, Pyroxd2, Clybl, Rbm8a, Pxmp4, Pxmp2, Hspa5, Ptp4a3, Hmga2, Pacc1, Ppargc1a, Abhd18, Kdelr1, Commd8, Plcd1, Timm17a, Ndufb8, RT1-Da, Isg20l1, Obscn, Col6a3, Smap2, Mrps30,
Ptgr2, Mknk1, Chst10, G0s2, Mrpl30, Puf60, Fbxo9, Vdac2, Cavin3, Ndufa3, Ngdn, Arid2, Tnip1, Rps3a, Ccdc80, Tpt1, Tm9sf2, Cops6, Nlgn2, Dnpep, Arpc1a, Prph, Pcca, Lgals3bp, Alas2,
Pklr, Adora3, Slc30a9, Podxl, Kcnt1, Uba2, Cxxc5, Aifm1, Tgm2, Ubqln1, Dnajc8, Mfge8, Cox7a2l, Psme2, Cdkn1a, Mrpl28, Emc6, Plekhf1, Cox14, Tsc22d1, Iqsec2, Rps11, C7h8orf82, Grn, Sema6a,
Ybx1, Cisd1, Ptpa, Ubl3, Acss2, Ppp2cb, Nnt, Tceal8, Cd74, Ptpn11, Snrpel1, Tmem126a, LOC685548, Ccdc141, Rpl6, Ldha, Pqbp1, Pts, Khk, Dnlz, Cpt1b, Id3, Nrep, Ece1, Mgat3,
Tmem147, Dync1li2, Sh3bgr, Cnot8, Ivd, Uqcrc2, Cox7b, Hcfc1r1, Atp5f1c, Cdc5l, Rmnd5a, Mrps14, Mrpl32, Atp5po, Sod1, Cyb5a, Tmem204, Amhr2, Cs, Smad5, Fhl2, Auh, Hrg, Eif5b-ps1, Bpgm,
Ldhal1, Mtmr2, Trap1, Igfbp5, Cavin2, Ppp1r3c, Sparc, Mlip, Sert1, Hspb3, Nfib, Asb8, Pofut2, Fbxw5, Acadl, Wdr83os
